Set: CPC018 A549 6H-cymarin-10.0
Species: Homo sapiens
Database: Enrichr library LINCS L1000 Chem Pert
Set type: genes differentially expressed after treatment with a drug or compound
Resource: https://clue.io/

Up-regulated or higher (122):
ACO2, AGO2, AKR1B1, ALMS1, AMDHD2, ANKRD17, APBA1, ARIH1, ASAP2, ATP11A, ATP2B1, ATXN10, ATXN2L, AURKA, BMP10, C11orf71, C1orf35, CA14, CA4, CACNG5, CAPN10, CARMIL1, CCDC59, CCNC, CD44,
CEP104, CEP72, CFH, CH25H, CHD8, CHMP1B, CLCNKB, CLDN7, CNPY2, CYP51A1, DLEC1, DMWD, DTL, DUSP3, EIF1AX, EMC7, EPOR, EPS8, ERG, FAM149B1, FAM234B, GABRB3, GM2A, GRM5, HDAC6,
HIGD1B, HNRNPA3, IER3IP1, IGF1R, IGKC, INF2, ING1, ITCH, ITGA5, ITGA6, ITGA8, ITGB3, JUN, KIF5C, KLK13, KNL1, KRT4, LILRB3, LLPH, LMO4, MATR3, NABP1, NFIB, NOS2, NOS3,
NOTCH1, NPAS2, NPBWR2, NPHP4, NPR2, NPRL3, NR0B2, NR2F6, NUSAP1, OCM2, OCRL, PATJ, PDCL, PHKB, PIGF, PKP3, PMP22, PMPCA, PNLIPRP2, POLR1C, PPFIBP2, PPP1CA, PPP2R5A, PPP2R5B, PPP2R5C,
PPP4C, PRCP, PRNP, RAD50, RARB, SFI1, SH3BP5, SLC30A3, SLC5A6, SRCAP, ST3GAL6, TAF4, TAF6, TANC2, TDRD3, TM4SF1, TOR1AIP1, UTP14A, XBP1, XK, ZNF821, ZNF83

Down-regulated or lower (74):
ACAA1, ACSL5, ADI1, AJAP1, AMT, AMZ2, ANKRA2, ANKRD2, APOOL, ARHGAP15, ARHGAP25, AVIL, B3GALT1, BCAP29, BCAT2, BNC2, CASP3, CD81, CDC45, CENPC, CIB2, CNTNAP1, CORO1A, COX7A2, CRTC3,
CRY2, CRYGC, CRYZ, CSF2RA, DAXX, DDX27, DHRS2, DKC1, DNAJC4, DOCK6, EGFR, ELF1, EML3, ERAP1, H1-1, HADHA, HEBP1, HFE, HIF1AN, HLA-DRA, HLTF, ICAM3, KCND3, KDSR, LINC00652,
METTL4, MMP1, MROH9, MVB12B, MYDGF, NMT1, NRAS, PHGDH, PIK3R4, PPP1R15A, PVRIG, RNF128, SESN1, SLITRK2, SNHG20, SPINK2, STAT5B, TMEM258, USP14, VIPAS39, ZNF783, ZNF79, ZNHIT2, ZNHIT6
